Organism: Homo sapiens
Source: Harmonizome dataset LINCS L1000 CMAP Signatures of Differentially Expressed Genes for Small Molecules
Set type: small molecule perturbation
Association: gene-small molecule associations by differential expression of gene following small molecule perturbation
Measurement: gene expression by L1000 assay

Increased expression (91):
1060P11.3, ACKR3, ACP3, ADIRF, ANXA1, AQP1, AREG, ATF3, ATF4, AZGP1, BAG3, BCL3, BTG1, CCL18, CDH1, CDIPT, CDKN1A, CLTC, COL15A1, CXCL1, CXCL2, DDIT4, DOCK4, DPYSL3, DUSP3,
DUSP5, EFNA1, EGR3, EIF5, EMP1, FN1, FOSB, GADD45A, GALNT3, GBP1, GNAS, GPM6B, GPX3, H1-0, H2BC8, HMGCS1, HMOX1, HOPX, HSPA2, HSPA5, HSPA6, IER2, IER5, IFI27, IFITM1,
IL1R1, INSIG1, IRF1, JUNB, JUND, KLF10, KLHL21, KLK10, KRT19, LGALS3, MAP7, MMP12, MPO, MSMB, MT1M, NFATC1, NFIL3, NFKBIA, PLAU, PPP1R15A, RFNG, RHOB, RND1, RNF167, S100A10,
S100A2, SCRG1, SCUBE2, SELE, SFN, SLC38A2, SNAI2, STAT1, STX1A, TACSTD2, TGM4, TICAM1, TUBB2A, ZFP36, ZFP36L1, ZNF586

Decreased expression (64):
DMXL2, PCSK6, RAB4A, HIGD2A, TLR4, CCN2, IKZF1, ALCAM, NREP, TMSB15A, GSAP, NUSAP1, CXCL14, HOXC10, TNFSF10, SLC47A1, TIAM1, KLHL2, VSNL1, CPVL, TCF4, PCLAF, VOPP1, GARRE1, NETO2,
SUPV3L1, UCHL1, TAGLN, OXA1L, SULT1C2, CA12, PIAS1, RGS4, BMP4, MDK, CPB1, DUSP1, TBC1D4, SDC2, NQO1, ELP1, BEX1, IGHM, SYT1, ASPN, PIP, RRAGD, BCL2, MAOB, PRKAR2B,
ATP6V1D, PSPH, COL4A5, ATP6V0E2, MEGF9, CCNB2, PUDP, IQGAP2, PIK3R1, FKBP5, AUTS2, ACSL1, TMT1A, ATP8A1

Set: BRD-A02481876_Importazole_SW480_6.0_h_60.0_um
